Organism: Mus musculus
Source: Enrichr library RNAseq Automatic GEO Signatures Mouse
Set type: genes differentially expressed between conditions of a GEO RNA-seq study

Up-regulated or higher (250):
Mmp2, Zbtb47, Havcr2, Psg22, Plod2, Cdo1, Arhgef28, Slit2, Wnt10b, AC152063.15, Mdga1, Adamts6, Nuak2, Pald1, Mfap5, Nuak1, Tubb2b, Serinc2, Ltbp3, Cxcr4, Aif1l, Gpr157, Tgfbr1, Il11, Sulf1,
C1qtnf3, Cgnl1, Slc20a1, Brinp1, Myo1d, Pik3ip1, Sox8, Rap2a, Eva1a, Eln, Cdkn2b, Gpr153, Mfap3l, Mtch1, Pdgfrl, Hs6st2, Rassf3, Whrn, Trim16, Creb3l2, Nat8l, Entpd1, Synj2, Tnfrsf21, Gsn,
Npy1r, Gys1, Trabd2b, Kif1a, Ldlrad4, Lox, Stk38l, Adamts16, Htra1, Pgf, Fxyd6, Cavin4, Lrp1, Jag1, Tes, Hmga2, Dpy19l4, Bace1, Slc39a2, Ltbp1, Pcsk5, Dok5, Alpk2, Tcn2, Ypel5,
Fam91a1, Tmem200a, Cpeb2, F3, Krt20, Col5a3, Tubb3, Fam131b, Grem2, Ltbp2, Ncam1, Crlf1, Atp2b4, Mtus1, Scd2, Cpe, Dnm3, Shroom1, Serpinb9f, Pbxip1, Stox2, Pmepa1, Prepl, Tnr, Vcan,
Ptgs2, Itgb5, Extl3, Cxxc5, Smim14, Aldh1l2, Timp1, Rap1gap2, Foxf2, Cx3cr1, Csrp2, Fst, Adam12, Mllt11, Ophn1, Nox4, Picalm, Ass1, Col4a4, Ptprq, Zfp451, Gadd45a, Perp, Ctsf, Dkk2,
Tfpi2, Tmeff1, Ano3, Syn2, Olfm2, Lce1f, H1f2, Cplx2, Cthrc1, Actg2, Csdc2, Ephb2, Dpysl3, Ccn4, Foxc2, Lgr6, Nupr1, Prag1, Wnt11, Lrrc8c, Bhlhe41, Chst5, Myl7, Kdm5b, Gabrb1,
Sertad4, Olr1, Htr1b, Slc7a3, Limk2, Chst12, Tmx4, Gng11, Ddit4, Itga5, Col7a1, Cyp1b1, Hebp1, Slc6a17, Piezo2, Mr1, Nudt18, Map6, Cdh10, Bcat1, Ldb3, Sipa1l2, Fez1, Vldlr, Ccng2,
Has2, Galnt16, Adcy1, Cavin3, Kif26b, Fzd6, Rapgef4, Sorcs2, Gm38317, Adamtsl1, Map1b, Golm1, Acta1, Fbxo32, Crispld2, Cnn1, Rasl12, Fgf2, Gjb3, Gsto1, Mims2, Fbln2, Mical2, Cxcl14, Hbegf,
Insyn1, Col4a3, Aldh1a2, Cspg4, Chsy3, Ptgfrn, Pdcl3, Bag2, Pknox2, Cdh6, Gpr50, Parm1, Zfp827, Palld, Coro6, Ulk2, Serpinf1, Ldlrad3, Emcn, Glce, Hexb, Scoc, Amz1, Dap, Pcolce2,
Pdzrn3, Rph3a, Abtb3, Nxn, Tspan2, Trp53inp2, Plaat1, Camk4, Cdkn2a, Pappa, Inava, Narf, Plekhg3, Abi3, Cd200, Col11a1, Cth, Tll1, Megf10, Trem1, Shroom3, Plxna4, Chst11, Fgf21, H2bc4

Down-regulated or lower (250):
Abcb1b, Ackr1, Acy1, Adamts7, Adamts9, Adar, Add3, Adm, Adora2b, Agpat5, Ampd3, Anp32b, Atf3, B4galt5, Batf2, Birc2, Bst2, C1ra, C3, Cadps2, Casp4, Ccl2, Ccl24, Ccl3, Ccl6,
Ccl7, Ccl9, Ccrl2, Cd14, Cd47, Cd55, Cdc42ep2, Cdca7, Cebpb, Cebpd, Celsr1, Cfb, Cgn, Cldn15, Cldn3, Clec1b, Clec2d, Clec4b1, Clec4n, Cmpk2, Col6a2, Cp, Csf2, Csprs, Cxcl1,
Cxcl10, Cxcl5, Ddx39a, Dkc1, Dpp9, Ednrb, Emg1, Enpp4, Eps8, Ets2, Exosc10, Exosc3, F8, Fabp4, Fbl, Fcmr, Fgfbp1, Fkbp4, Foxn2, Fubp1, G6pdx, Gbp3, Gbp4, Gbp5, Gbp7,
Gbp9, Gch1, Gm14226, Gm21596, Gm37102, Gm43302, Gm7609, Gm7993, Gpm6a, Gvin4, H2-T22, Hat1, Hdgf, Helz2, Herc6, Hilpda, Hirip3, Hmga1, Hmga1b, Hnrnpd, Htra2, Ifi203, Ifi204, Ifi211, Ifi35,
Ifi44, Ifih1, Ifit1, Ifit3, Ifit3b, Ifitm2, Ifitm3, Ifrd2, Ighv1-53, Igtp, Iigp1, Iigp1c, Il12rb1, Il15ra, Il1rn, Il22ra1, Impdh1, Irf7, Irf9, Irgm2, Isg15, Itgb8, Itpripl1, Kcnj8, Krt18,
Krt19, Lamb3, Lbr, Lcn2, Lpl, Lrba, Lrrn4, Lsr, Lyar, Lyve1, Man1a, Map3k8, Mapre2, Mboat1, Mcm5, Met, Metrnl, Mgl2, Mid1ip1, Mindy1, Mlkl, Mmp10, Mmp12, Mmp13, Mmp3,
Mob3c, Muc1, Mx2, Myd88, Nmi, Ncoa7, Nfkb1, Nfkbia, Nol7, Nup62, Nup85, Oas1a, Oasl1, Oasl2, Odc1, Parp10, Parp12, Pdp1, Pdzd2, Pglyrp3, Phf11d, Pim1, Pkhd1l1, Plekho2, Plpp3,
Plxna2, Pml, Pnp, Podxl, Pold1, Pold2, Ppp5c, Prl2c2, Psen2, Psme1, Psme2, Ptges, Ptgir, Rbmx, Rgl1, Rhobtb1, Rhpn2, Rigi, Rnd1, Rnf213, Rtp4, S100a14, Samd9l, Sav1, Scarf1,
Scimp, Sdc3, Sdc4, Sele, Sema4b, Sema6b, Serpina3g, Sf3a2, Slc11a2, Slc16a2, Slc29a1, Slpi, Smpd3, Sntb2, Sod2, Sp100, Sqor, Srsf7, Ssrp1, St3gal1, St3gal4, Stat2, Steap4, Stip1, Syne3,
Tap1, Tap2, Tbc1d2b, Tcof1, Tgfbr3, Tgtp1, Tlnrd1, Tmem51, Tnfrsf9, Tnip1, Tnip3, Trim25, Tuba1b, Tubb4b, Upp1, Usp1, Usp18, Vmn1r-ps128, Vnn3, Wdr55, Xaf1, Zbp1, Zcchc24, Zfp367, Zfp36l1

Gene list: Specifically Regulated Lncrna-Lfar1 Hscs GSE96526 1
Study: GSE96526
